# Phenytoin (sodium)_J82

Organism: Homo sapiens
Source: Harmonizome dataset Tahoe Therapeutics Tahoe 100M Perturbation Atlas
Set type: drug perturbation
Association: gene-drug perturbation associations by differential expression of gene following drug perturbation
Measurement: gene expression by RNA-seq

Phenytoin (sodium) perturbation in J82 cell line (Tahoe Therapeutics)

Increased expression (100):
- SERPINE1 (serpin family E member 1)
- FTH1 (ferritin heavy chain 1)
- TXNRD1 (thioredoxin reductase 1)
- ATP13A3 (ATPase 13A3)
- PHLDB2 (pleckstrin homology like domain family B member 2)
- SLC12A8 (solute carrier family 12 member 8)
- GAPDH (glyceraldehyde-3-phosphate dehydrogenase)
- SEC61A1 (SEC61 translocon subunit alpha 1)
- NAMPT (nicotinamide phosphoribosyltransferase)
- FLNB (filamin B)
- KLF7 (KLF transcription factor 7)
- UGCG (UDP-glucose ceramide glucosyltransferase)
- ARF4 (ARF GTPase 4)
- UBA6 (ubiquitin like modifier activating enzyme 6)
- FLNA (filamin A)
- B2M (beta-2-microglobulin)
- TPM3 (tropomyosin 3)
- LOC112694756 (uncharaterized LOC112694756)
- NUP58 (nucleoporin 58)
- POTEF (POTE ankyrin domain family member F)
- MYH9 (myosin heavy chain 9)
- BCL2L1 (BCL2 like 1)
- ARFGEF2 (ARF guanine nucleotide exchange factor 2)
- FOSL1 (FOS like 1, AP-1 transcription factor subunit)
- UAP1 (UDP-N-acetylglucosamine pyrophosphorylase 1)
- PRRC2A (proline rich coiled-coil 2A)
- HSP90AB1 (heat shock protein 90 alpha family class B member 1)
- RAB6A (RAB6A, member RAS oncogene family)
- KRT7 (keratin 7)
- UBC (ubiquitin C)
- ITGB1 (integrin subunit beta 1)
- HIF1A (hypoxia inducible factor 1 subunit alpha)
- PABPC1 (poly(A) binding protein cytoplasmic 1)
- PDIA3 (protein disulfide isomerase family A member 3)
- TPD52 (tumor protein D52)
- TMEM41B (transmembrane protein 41B)
- AFAP1 (actin filament associated protein 1)
- CALR (calreticulin)
- RLIM (ring finger protein, LIM domain interacting)
- MCL1 (MCL1 apoptosis regulator, BCL2 family member)
- SURF4 (surfeit 4)
- DAB2 (DAB adaptor protein 2)
- B4GALT5 (beta-1,4-galactosyltransferase 5)
- PPME1 (protein phosphatase methylesterase 1)
- MSN (moesin)
- DENND4C (DENN domain containing 4C)
- TUBB (tubulin beta class I)
- RTN4 (reticulon 4)
- NUP153 (nucleoporin 153)
- PCBP2 (poly(rC) binding protein 2)
- TNIP1 (TNFAIP3 interacting protein 1)
- ADAM17 (ADAM metallopeptidase domain 17)
- FNDC3B (fibronectin type III domain containing 3B)
- ABCA1 (ATP binding cassette subfamily A member 1)
- GOLGA4 (golgin A4)
- GOLPH3 (golgi phosphoprotein 3)
- CALU (calumenin)
- OLR1 (oxidized low density lipoprotein receptor 1)
- COG5 (component of oligomeric golgi complex 5)
- HPS3 (HPS3 biogenesis of lysosomal organelles complex 2 subunit 1)
- OSMR (oncostatin M receptor)
- PHC3 (polyhomeotic homolog 3)
- HIPK3 (homeodomain interacting protein kinase 3)
- SOD2 (superoxide dismutase 2)
- ANXA5 (annexin A5)
- PTBP3 (polypyrimidine tract binding protein 3)
- GNAI3 (G protein subunit alpha i3)
- EEF2 (eukaryotic translation elongation factor 2)
- TGFB2 (transforming growth factor beta 2)
- RUVBL1 (RuvB like AAA ATPase 1)
- ELL2 (elongation factor for RNA polymerase II 2)
- SEC22B (SEC22 homolog B, vesicle trafficking protein)
- P4HB (prolyl 4-hydroxylase subunit beta)
- HUWE1 (HECT, UBA and WWE domain containing E3 ubiquitin protein ligase 1)
- PLK2 (polo like kinase 2)
- TBK1 (TANK binding kinase 1)
- NEK7 (NIMA related kinase 7)
- TRAM1 (translocation associated membrane protein 1)
- ACTR3 (actin related protein 3)
- TUBA1B (tubulin alpha 1b)
- SLC6A6 (solute carrier family 6 member 6)
- EIF4H (eukaryotic translation initiation factor 4H)
- ZEB2 (zinc finger E-box binding homeobox 2)
- ADAM9 (ADAM metallopeptidase domain 9)
- GPR107 (G protein-coupled receptor 107)
- NSUN2 (NOP2/Sun RNA methyltransferase 2)
- TM9SF2 (transmembrane 9 superfamily member 2)
- TMEM39A (transmembrane protein 39A)
- FAR1 (fatty acyl-CoA reductase 1)
- ZFAND3 (zinc finger AN1-type containing 3)
- ATP11B (ATPase phospholipid transporting 11B (putative))
- TMBIM6 (transmembrane BAX inhibitor motif containing 6)
- CSDE1 (cold shock domain containing E1)
- RPL3 (ribosomal protein L3)
- SCFD2 (sec1 family domain containing 2)
- GOLT1B (golgi transport 1B)
- CAPRIN1 (cell cycle associated protein 1)
- KPNB1 (karyopherin subunit beta 1)
- HLA-A (major histocompatibility complex, class I, A)
- UBR4 (ubiquitin protein ligase E3 component n-recognin 4)

Decreased expression (100):
NALF1, FN1, PHACTR1, MT2A, ABI3BP, EXT1, IGFBP3, INTS6, FTL, TLE4, AHNAK, SDK1, ZSWIM6, ABL2, TMSB10, RPL35A, PRELID2, MARCKS, ZNF804A, LPP, DLG1, SLIT2, HLA-B, HSP90AA1, HNRNPA2B1,
ASPH, IMMP2L, DTNA, RBMS3, PLOD2, VCL, SEMA5A, GLIS3, CAVIN1, DST, SPOCK1, AKAP12, HSPA5, GNB1, DIAPH3, NEDD4L, SMURF2, TPT1, PTMA, RAD51B, NABP1, ADARB1, RAB7A, TENM3, ASXL1,
E2F3, ACTG1, FARP1, NAP1L1, RPS6, ADAMTS6, SMYD3, ADAM32, BRIP1, RIGI, HSPH1, GNAS, GBE1, FHIT, DENND1A, GALNT18, HERC4, SAMD4A, PPP1R10, MTHFD1L, UBE2E2, EIF4G3, RAI14, PARP14, RASAL2,
TEAD1, PPP6R3, IGFBP5, MAP4K4, NAV1, MT1X, CAST, TRIO, VIM, AEBP2, LYPD6B, THSD4, WSB1, NAV2, PDLIM5, ZC3HAV1, EGFR, KALRN, DPYD, KTN1, RPL26, PGK1, CUX1, PLSCR1, NDRG1
